GTF3A
Homo sapiens, CM4AI KOLF21J CRISPRi Gene Perturbation Atlas, Harmonizome

Up-regulated genes (264):
AADACL3, ABT1, ACAD9, ACOT12, ACTL6A, ADAM2, ADAMTSL1, ADH6, ANGPTL7, APOB, ART3, ASB17, ASIC4, ATXN1, ATXN10, AWAT1, B4GALNT3, BCO1, BDKRB2, BHLHA15, BHLHA9, BRICD5, BST1, BTNL8, BUB3,
C22orf31, C5AR2, CALCA, CAMK1G, CANX, CARMIL3, CASD1, CCDC187, CD27, CD2AP, CD34, CD86, CDC123, CDC42BPA, CDC7, CFHR4, CIBAR2, CIMIP6, CLCF1, CLDN22, CLDN9, CLEC4A, CLIP4, CLN3, CLUL1,
CNTD1, COMMD5, COX7B2, CPED1, CRYGN, CSAG3, CSMD3, CYP2C8, CYP3A43, DCT, DLX4, DMPK, DNAH10, DNAJB13, DSP, DUSP13B, DUSP8, DZIP3, EFCC1, EGFLAM, EIF3H, EIF4B, ELAVL3, EMX1, ENTR1,
EPN3, EREG, ERMN, EXTL1, FABP12, FAM161A, FAM228A, FAM32A, FAM86B2, FCRL5, FGF3, FLT3LG, FMO2, FOXP1, FRG2C, GATA3, GATD3, GCM1, GEN1, GJB3, GLIPR1, GPRC5D, H2BW2, H3-5, H4C14,
H4C8, HCRTR1, HKDC1, HTR4, IFIT1, IGSF10, ITIH2, ITPKA, IZUMO1, KCNAB3, KCNH4, KCNS1, KLK3, KLK6, KRT14, KRT222, LAMP3, LAPTM5, LPA, LRFN5, LRRC38, LURAP1L, LY6L, MAB21L4, MAGEB17,
MAGOHB, MAJIN, MAP1A, MATN3, MBOAT4, MED1, MEIOB, MESP2, MIEF2, MISP, MPP4, MRPL17, MRPL50, MSANTD5, MSR1, MT1M, MTTP, MVK, MYH8, NANOGNB, NANOS3, NAT2, NCF1, NCR3LG1, NDUFA7,
NFKBIL1, NHLH1, NLRP7, NOPCHAP1, NPAP1, NPFF, NRP1, NRROS, NUTM2B, NYX, OCM, OR2AT4, OR2F1, OXT, P2RX5, PARP12, PAX3, PCBP1, PCDHA2, PCDHB10, PCDHGA3, PCDHGB4, PEAR1, PENK, PHGR1,
PIGX, PIN4, PKD2L1, PLAC8, PLCB4, PLOD3, PNOC, PREB, PROZ, PRR35, PRSS22, PTGDS, PTH2, PTPN22, PTPRR, PTRHD1, RAB25, RAD23A, RAI1, RASGRP3, RERGL, RGS4, RNASE11, RNF223, RPL18,
RPL18A, RUSF1, SBK3, SCG2, SELPLG, SERPINB4, SHCBP1L, SHISA3, SLC35E3, SLC38A9, SLC48A1, SLC6A3, SLC7A13, SMIM45, SMNDC1, SOCS5, SOST, SPAG4, SPATS1, SPEF1, SPMAP2L, SPNS2, SPRED3, SSNA1, SSTR5,
STAB1, STOML3, SULT2A1, TACR2, TBC1D10C, TBC1D26, TBX19, TCAP, TFF2, TGM4, TMDD1, TMED6, TMEM100, TMSB15C, TNFRSF13B, TNFRSF19, TOMT, TOX4, TRIM60, TTC22, TUBA3D, TUBA3E, VPS26A, VSIG10L2, WFDC11,
XAB2, YY1, ZAR1L, ZBTB16, ZFP3, ZMIZ1, ZNF467, ZNF543, ZNF570, ZNF679, ZNF789, ZNF837, ZPBP, ZPLD1
